# H19 Depletion - siRNA mouse GSE49535 sample 1256

Organism: Mus musculus
Source: Enrichr library Gene Perturbations from GEO
Set type: genes differentially expressed after knockdown, knockout, mutation or overexpression of the named gene
Resource: http://www.ncbi.nlm.nih.gov/geo/

Up-regulated or higher (294):
1700001J03Rik, 1700008P02Rik, 1700024G13Rik, 4833422C13Rik, 4921536K21Rik, 9530056K15Rik, Adgrg1, Agbl1, AI464131, AI607873, Aldh3b3, Alpk3, Angpt4, Ankrd10, Apobec2, Apod, Apol9b, Asb2, Atp2b4, BC023105, BC107364, Best1, Bglap3, Bmp6, Bst2,
Btnl5-ps, C1qtnf3, Cap2, Ccdc148, Cd74, Cdc6, Cdcp2, Cdh15, Cdhr1, Cfb, Cfp, Chchd10, Ciart, Clcn5, Cldn4, Cmpk2, Colgalt2, Cpa1, Cpm, Creb3l1, Creld1, Crispld2, Crtac1, Csprs, Ctrb1,
Cxcl10, Cxcl9, Cxcr4, D630004N19Rik, Dag1, Ddx60, Defb43, Dgkg, Dhx58, Dio2, Dll1, Dok7, Dtx3l, E2f2, E330012B07Rik, Entpd2, Epb41l5, Fam107a, Fam186a, Fbln7, Fgfr4, Figla, Fndc5, Foxh1, Frmpd1,
Gadd45g, Gask1b, Gc, Gbgt1, Gbp11, Gbp3, Gbp5, Gbp7, Rgs16, Gimap6, Gjb3, Gm12271, Gm16223, Gm1995, Gm5114, Gm568, Gm7247, Gpr85, Gprc5c, Gpx3, Gsta3, Gvin2, Hamp, Hbq1b, Hes1,
Heyl, Hjv, Hmox1, Hsd17b2, Hsd17b6, Iffo1, Ifi205, Ifi27l2a, Ifi44, Ifih1, Ifit1, Ifit3, Ifit3b, Ifna4, Igfbp3, Iigp1b, Il2rb, Irf7, Irf9, Irgm1, Irgm2, Irx1, Isg15, Islr, Itgax,
Jag2, Jph2, Kbtbd13, Kcnh1, Kcnj10, Kcnj12, Kcnn3, Kcnq4, Kcnv1, Klf10, Klhl1, Klhl29, Klhl31, Klk1b24, Krabd5, Krt72, Krtap4-6, Leap2, Lgals3bp, Lif, Lix1, Lmod1, LOC637260, Lrrc30, Lrrn1,
Ly6e, Lypd5, Lypd6, Lyrm9, Lysmd4, Mab21l1, Mab21l3, Mamstr, Mef2d, Mep1b, Mest, Mfap3l, Mir133b, Mir140, Mir17, Mir17hg, Mir24-2, Mir30e, Mir351, Mir483, Mmp15, Mrap2, Mx2, Mycbpap, Mycl,
Myl6b, Mylk2, Mymk, Myod1, Myog, Myt1l, Ndrg4, Nfil3, Nkx6-3, Nos1, Npas4, Ntn3, Oas1a, Oas1b, Oas2, Oasl2, Oc90, Olfm1, Olfml2b, Or10v9, Or14j2, Or2a54, Or2j3, Or2y16, Or4f14b,
Or4k38, Or4k52, Or6y1, Or7g17, Or8c8, Or9s23, Pabpc4l, Pag1, Parp14, Pax7, Pde2a, Pdia2, Pdlim4, Pglyrp1, Phf11d, Phlda2, Pknox2, Pln, Ppfia4, Prag1, Pramel6, Rax, Prox1, Prp2, R3hdml,
Rapsn, Rbm24, Rdh5, Reg3b, Rflnb, Rigi, Rpe65, Rs1, Rsad2, Rtn2, Rtp4, S1pr3, Saa1, Sall1, Samd9l, Scn5a, Sectm1b, Semp2l2b, Serpine1, Sgca, Sik1, Slc1a4, Slc2a12, Slc37a1, Snai3,
Sox8, Sp100, Stat1, Stat2, Styxl2, Sugct, Svs3b, Synpo2l, Syt13, Tap1, Tbx19, Tcstv5a, Tex35, Tgm2, Tgtp1, Tmem119, Tmem163, Tmprss5, Tnnt2, Tpsab1, Trabd2b, Trib3, Trim12c, Trim30a, Trim54,
Trim55, Ttc21a, Ttll6, Umodl1, Usp18, V165-D-J-C mu, Vmn1r174, Vmn1r193, Vmn1r50, Vmn2r14, Vmn2r54, Wfdc9, Wfs1, Wnt9a, Xaf1, Zbp1, Zc2hc1c, Zkscan2, Zkscan4

Down-regulated or lower (306):
Srp19, Gm3579, Procr, Sema3c, Gchfr, Zfp268, Bmp5, Tnfsf18, Cdkn2c, Snord118, Ces2g, Etv1, E130308A19Rik, Mir34b, Ntn5, Eva1c, Caln1, Slc25a18, Qpct, Or2d3, Gsta5, Gm10048, Prl2c5, Ctxn3, Enpp2,
Ier3ip1, Ankrd34c, Ifitm1, H2-DMa, Tmbim4, Or8b42, Prl2c3, Vmn2r93, Fam131b, Septin3, Zfp975, Zfp78, Lipa, Mbnl3, Zfp617, Tslp, Avpr2, Krtap31-2, Gimap5, Dmp1, Atp1a3, Celsr2, Ttll13, Atg4c, Mmd,
Arrdc3, Akr1c14, Dusp6, Qrfprl, Pex7, Prl2c1, Zfp534, P2ry10b, Scn7a, Acp3, Vmn1r73, Antxr2, Arhgap18, Plxdc1, 2610524H06Rik, Hmgcll1, Pi15, Adamts10, Mir16-1, Snora34, Cd55, Tlr7, Tceal1, Gucy2c, Prss37,
Sqor, Pla2g7, Slc36a4, Zfp263, Abca8a, Fktn, Ptn, Vmn1r44, B230319C09Rik, Lsamp, Cd53, Fgf7, Pdgfra, 9930012K11Rik, 1700031F05Rik, Lvrn, Orm3, Ankrd42, BC028528, Mir181b-1, Acsl3, Brwd3, Serpine2, Or13a27, Phex,
Sult2b1, Dsg1b, Hpgd, Cfap69, Tcp11l2, Or52b2, Pnpla8, Kng2, Hsd11b1, Sema7a, Cd68, Il33, H2bw2, Dync1i1, Gulp1, Birc3, Treml2, Eid1, Penk, B3galt2, Ptgfr, Saa3, Pfpl, Snora2b, Nceh1,
Aldh3a1, Or52u1, Spry1, Adamts5, Adamts1, Rab32, Pid1, 9130401M01Rik, Olfml2a, Bmp10, B3galt6, Or5p69, Tedc1, Mir675, Cfh, Dennd10, BC031361, Or2f1b, Slpi, Slc1a3, Ppic, Cd24a, Snx27, Imp3, Amot, Ppil6,
Ca1, Hoxb4, Sesn3, Ankrd26, Ptpn22, Snord15a, Eogt, 4921524L21Rik, Cuzd1, Ctnnal1, Cemip2, Ramacl, Chml, Ptpn4, H3c15, Ptprb, Niban1, Marchf3, L3hypdh, Cebpzos, Zfp931, Camk1g, Igfbp4, Ap1g2, Polr3k,
Calcrl, Stx12, Olfr100, Defa6, Fbxo33, Ces1a, Tmt1a2, Fut4, Snord3a, Mir297b, Zglp1, Rmdn2, Slco1a5, Zfp72, Abca17, Snord61, Rasa2, Wfdc18, Sec14l3, Hlf, Malat1, 2410024N13Rik, Il13, Tiaf2, Rerg,
Hamp2, Nmrk1, Map3k3, Cyp4f16, Fbxo44, Sbp, H19, Snora44, Lhx9, Tgfbi, Gm9908, Zkscan7, Or1e29, Galk2, Cyp11b2, Tmem60, Cybb, Sprr2a1, Or2y12, Ces1g, Tmt1a3, Prg4, Chrna9, Or2z8, Ripk4,
Angptl7, Kitl, Rab7b, Adam5, Fancb, Ccn3, Myb, Mme, Cldn1, Ggh, Bmp2, Lrrd1, Mgp, Hdc, Raet1a, Srd5a2, Tgfbr3, Or5au1, Dock4, Fgf10, Tlr13, Trib2, Mtmr11, Spa17, Or2a14,
Mc3r, Trpv3, Lum, Mmp16, Ptgdr, Hgf, Slc6a2, Pi16, Krt76, Gsta1, Arhgef26, Or5d38, Tm4sf4, Cep44, Dcn, Gda, BC061237, Plxdc2, Il13ra2, Ednra, Ophn1, Cd33, Cyp2f2, Sprr2h, Fez1,
Spon2, Sec31b, Lrrtm2, Rubcnl, Gm5617, Zfp830, Ranbp3l, Tcp11l1, Eif1ad7, Ccne2, Sfrp1, Map2k6, Rny1, Kirrel3, Npy6r, Mir216a, Egfr, Thbd, Zfp120, Smarca2, Fetub, Vmn1r21, Cmbl, Wfdc17, AB124611,
Itga10, Slc10a6, Prrg3, Lcn2, Mir592

Study: GSE49535
